# Gemcitabine_A-427

Organism: Homo sapiens
Source: Harmonizome dataset Tahoe Therapeutics Tahoe 100M Perturbation Atlas
Set type: drug perturbation
Association: gene-drug perturbation associations by differential expression of gene following drug perturbation
Measurement: gene expression by RNA-seq

Gemcitabine perturbation in A-427 cell line (Tahoe Therapeutics)

Increased expression (100):
TXNRD1 ITGB1 HSP90AB1 SEMA3C RPS12 NFAT5 HIVEP2 VMP1 RPL37A TIPARP SCD JMJD1C LPP INTS6 EEF2 FTL HDAC9 HMGA2 CPOX EEF1A1 HNRNPA2B1 PPP6R3 EPHA5 EXOC6B AKT3
NEGR1 SERTAD2 RPS2 SRRM2 APLP2 USP9X RPS3 ZSWIM6 EIF1 PABPC1 DENND5A NRXN3 PHC3 RPL31 PCBP2 CTNNA1 RPL12 CLDND1 ZFAND3 RPL3 HUWE1 RPL11 ERC1 MBD5 ANKS1B
SLC38A2 MED13L HSPA8 WNK1 ZBTB20 KMT2C TENM3 UBR4 EIF4G2 SEMA3A CAMKMT RPS8 PIK3R3 RPL9 DCBLD2 ETNK1 AHR AKAP9 ASCC3 PICALM TMCC1 SLC7A11 RAD51B GJA1 FBXL17
GPR15 RPS17 CLTC ARRDC3 ARIH1 HOMER1 ELP4 GSK3B IPO7 KDM6A ARL15 LGALS12 ERBB4 RCOR1 DPYD NDUFV2 SEC31A RNF128 UMAD1 PCDH9 RPL37 B2M AFF4 GOLGB1 ZNF638

Decreased expression (100):
GAPDH, TMSB10, NLGN1, PTMA, HSP90B1, ACTG1, MKI67, ALDH1A1, MYL12B, SMC4, IFIH1, PCDH7, VIM, KPNB1, TOP2A, CENPF, SMURF2, LRRTM4, NAP1L1, YBX3, AREG, ZNF804A, MGAT4C, NUCKS1, NR5A2,
HSP90AA1, ROBO2, TMEM41B, TMEM123, SRGAP1, PFN1, CUBN, CLDN1, MMP12, ERO1A, HSPA5, AHNAK, ARL6IP1, TM4SF1, CCND1, KIF18B, SNCA, CELF2, H1-0, ASPM, PRR11, TUBB, NCAPD2, OLR1, TPX2,
BRI3BP, CENPE, NHSL1, VDAC1, EDARADD, NAV3, ANKRD28, CMSS1, DEK, HMGB1, P3H2, XPO1, RPS21, ZFR, TUBA1C, EHBP1, SGO2, TUBA1B, NEBL, WDR45B, KLF6, MAP1B, CAVIN1, HSPB1, HNRNPD,
DLC1, RPL38, ATP5F1B, WDR43, RSL1D1, HSPD1, GNAS, AGAP1, DST, SRP72, TANC2, NSD2, LMAN1, ANKRD12, PPM1G, KHDRBS1, H3-3B, AP3B1, YWHAB, CBX3, UNC13A, HMGA1, BUB1, FUS, HNRNPAB
